Set: Polarized Cell Functions GSE112448 1
Species: Homo sapiens
Database: Enrichr library RNAseq Automatic GEO Signatures Human
Study: GSE112448
Set type: genes differentially expressed between conditions of a GEO RNA-seq study

Up-regulated or higher (250):
ABC13-48559800H2.1, ABLIM3, AC090945.1, AC108463.2, ACAA2, ACVR1, ADCY1, AGAP9, AIFM1, AL513122.1, ALDH1A2, ANGPTL2, ANK1, ANKRD22, AQP3, ARID3B, ARID5A, ARL2BP, ARSB, ASCL2, ATP6V0C, ATP9A, AUH, B4GALT1, BATF3,
BCAS2P2, BPGM, CACNA1D, CBR1, CCDC126, CCDC178, CCL3, CCL4, CCL5, CCM2, CCR2, CCR4, CCR8, CD180, CDC20, CDYL2, CFAP57, CFI, CHCHD10, CHRDL1, CIAO2B, CISD3, CISH, CLDN14, CLIP1,
CMTM3, COL5A3, CPPED1, CSF2, CTLA4, CTSL, CTSLP2, CXXC1P1, CYB5R3, CYP1A1, DADB-127H9.10, DAMA-236L13.20, DHCR7, DHRS2, DMTN, DPAGT1, ECHDC3, EEPD1, ELL2, EMP1, ENO1P1, ENPP1, ENPP3, EOMES, EPAS1,
EPHB1, ERI1, F12, F2R, FADS2, FKBP8, FNIP2, FOXB1, FUZ, GALE, GAMT, GAP43, GATA3, GBP6, GLDC, GLUD1P2, GNA12, GPR87, GRK6, GZMA, H4C1, HAAO, HLX, HNRNPA1P21, HOMER2,
HRH1, IFNG, IGF2, IGHM, IGHV3-71, IL13, IL17A, IL17F, IL19, IL1A, IL1R2, IL2RB, IL3, IL31, IL32, IL5, IL5RA, IL9, INSIG1, ITPRIPL2, KCNK1, KIF1B, KLHL14, LARP4B, LIMA1,
LIMS1, LINC02694, LMO2, LRRC61, MAF, MAN1A1, MANF, MAOA, MAPK3, MBOAT7, ME1, MED12L, MFHAS1, MGST3, MOSPD3, MRC2, MRPS6, MTTP, MUC4, MYBPC2, NCALD, NDFIP2, NDUFB10, NFIL3, NHERF1,
NIBAN2, NMB, NOD2, NSL1, OACYLP, P2RY8, PDGFB, PDZD4, PHKA1, PITX1, PLA2G4A, PLK1, PM20D1, PMCH, PPARG, PRDX2, PREB, PRKAR2B, PSTPIP2, PTCHD3P2, PTGDR2, PTPA, PTPN13, QSOX1, RAB19,
RAB3C, RAB6B, RALB, RASGRP4, RCAN2, RDH10, REC8, RGS3, RGS9, RHEBP2, RNF19B, RORC, RP11-281O15.7, RP11-507K12.1, RP11-542C16.2, RP11-762I7.5, RP13-582O9.6, RP5-862P8.2, RRAGD, RTL9, RUNX2, RYBP, RYR1, RYR2, S100P,
SCARB1, SEC11C, SEC14L1, SELPLG, SHOX2, SLC25A1, SLC26A11, SLC35F1, SLC37A3, SLC39A8, SLC41A1, SLC45A3, SMCO4, SOCS1, SOX2, ST8SIA4, STING1, STK38L, SYN2, TADA3, TARS2, TBC1D22B, THY1, TIGIT, TIMP1,
TLR4, TM7SF2, TMEM117, TMEM178B, TMEM217, TMEM273, TMEM38A, TMEM74, TNFRSF1B, TNFRSF4, TNS3, TPM4, TRERF1, TRIM74, TUBB3, UBE2S, UBE2SP2, UBTD1, UQCRC1, WI2-1896O14.1, WNT5B, XKR8, XYLT2, ZNF282, ZNF488

Down-regulated or lower (250):
RP11-1070B7.1, SMIM11, GNPDA1, FAM133DP, AL691477.1, TBC1D4, RP11-83J16.3, COL6A1, MT3, TIMM9P2, RPS21P4, LRRN3, ZMAT1, NID1, TRBV15, PCSK5, TRBV27, PTGFRN, SLC39A5, HMCES, CHRNA3, ZNF470, ZNF226, CHST3, CCR12P,
MRAS, RP11-75L1.2, AC004383.3, HGSNAT, MAN1C1, CD200, ANGPTL4, ANO5, TRBV12-4, PMEPA1, TNFSF15, HS6ST2, EVI5, TMCC2, ARRB1, IQCF3, CTD-3105H18.16, TNIK, TPT1P10, RP11-235E17.5, CNKSR3, B4GALT6, FMOD, GABBR1, DGKH,
ANTXR1, RP11-128B16.5, H3-5, PTGR1, DOCK1, MCF2, RBMS1, ABCA6, EGR3, IGSF9B, SMIM14, NHS, BNIP5, ELOCP33, ARMH1, NRG4, LAYN, SOCS2, CD3G, OR7E7P, PTPN14, RGS7, ARRDC5, ITGA6, DPY19L2,
APBA2, TMEM210, PTK7, AC010980.2, ALPL, AKR1C1, TGFBR2, RBMS3, AFAP1L1, ATP8B1, ADGRG6, MTND1P10, HDC, COX6B1P5, TRBV5-6, ZFP36L1, PLEKHH1, TRAV4, RP11-428G5.7, GOLGA8B, RASGRF2, REL, SCML1, RP11-466F5.6, LDLRAP1,
MOXD1, BTLA, RP11-480G7.2, ME3, TMEM266, IQCF6, KCNMB1, TLR10, ZNF397, C10orf67, RAPGEF4, KCNIP2, NR4A2, PRG4, TRABD2A, DSG2, RP4-641G12.3, TRPC5, AL356053.1, AC015688.3, CD109, ESR2, AC007192.4, AOX2P, GRAPL,
RALGPS2, LAMA2, FAM153B, FAM3B, LPL, RYKP1, AC124914.3, RAB38, TMEM132B, ADGRA3, TMEM200B, FOXP1, RGPD2, PLS3, ATP6V1G1P4, RPS15AP1, IL7R, CCDC144CP, RALGAPA1P1, FAM171A1, TRBC1, RGCC, KNOP1P2, DNASE1L3, MST1R,
RP4-631H13.6, PLEKHA1, FCGBP, TRBV12-3, GJA1, LL0XNC01-116E7.5, RP5-1022E24.6, ASIC1, CLEC2D, MTCYBP21, TUSC3, RGS10, SLC5A9, LRRC37A3, SSTR2, KCNS3, COL27A1, DUXA, KIAA1217, RD3, ACTN1, RPS4XP14, CACHD1, NOL4L, ZRSR2P1,
ATP10A, ZNF559-ZNF177, NPTX1, CTC-325H20.7, EDN1, HNF1B, KCNA1, RP11-119H12.4, EPB41L3, KCNG3, GEM, DACT3, AC004893.10, SPRY2, KLHL29, WASF1, LAMP3, MYO1B, FBLN7, KIF26B, PARD3, RP11-271C24.3, OLFM2, AC090154.1, AGGF1P2,
TNFRSF11B, CTD-2574D22.6, TRBV24-1, THEMIS, RP11-635N19.2, AP002381.2, B3GNT5, TAS2R12P, COL6A2, AK5, KLHL13, DHRS3, PEAK1, SH3BGRL2, IGFBP2, RP11-5P18.1, KLF2, ETF1P2, SIRPG, DBNDD2, MTND5P1, RP11-453E17.4, RASSF4, ZFYVE9, LCK,
ADGRL1, NEBL, SPRY1, DDO, NRIP1, CPM, MPZL2, NPAS2, CCDC181, CACNA1G, RP1-224A6.8, JAZF1, DUSP2, GNRHR, AL034550.1, TRBV18, NLRP3, LEF1, TCF7, CTD-2006C1.13, EPHX4, KY, CAPN3, PLEK2, ABTB3
